# BRD-K37203382

Organism: Homo sapiens
Source: Harmonizome dataset LINCS L1000 CMAP Chemical Perturbation Consensus Signatures
Set type: small molecule perturbation
Association: gene-small molecule associations by differential expression of gene following small molecule perturbation
Measurement: gene expression by L1000 assay

Increased expression (291):
FBXL15 CITED1 H2AC13 CAMK1 ORMDL2 PIGB SFRP5 SLC7A10 LCN1 RNFT2 ATXN2L GPS1 ZSCAN2 EYA4 ZNF771 FADS3 TRPM8 ACSM1 GPR68 PODXL2 MZT2A SLC16A6 CYB561D2 MXD4 TRMU
H2AC14 CLSTN3 RTEL1 MAPK3 BIN3 NUDT18 TMEM127 ZMAT5 BCL7C MATN4 EIF4A1 PAX3 LFNG AMDHD2 NECAB3 PCDHA10 RHOC NAA10 IRX4 GALR2 CENPO DCTPP1 PPP4C IGFLR1 FBXO2
OSBPL7 CCNJ COL9A1 BAG1 COQ7 CERS4 H2AC18 SAP30BP DNAJC4 ABCD1 IFI35 KCNK13 ACADS BCAP31 CCDC92 APEH ANGPTL4 KAZALD1 CIB2 ENDOG GRAP ST3GAL4 IP6K2 LYPLA2 SPHK1
DGAT1 CLEC10A CTNS NDUFA9 FSCN2 DHRS2 PTDSS2 ATP6V0B NEUROG3 MLANA PRSS50 H2AC8 PPP1R37 OR1A1 RALY TMUB2 PSMC3IP HAUS7 SMPD2 LAMC3 CDHR2 SLF2 CNPPD1 AMHR2 PSMD13
RAC3 GSC2 NDUFB8 GCK SNRNP25 AP4M1 PHB1 BEST1 SOX18 NCAPH TSSC4 SCAF4 LMX1B MEOX1 SNAPC2 H2AC25 DHRS11 PRKAG1 LOC283683 B3GALT5 S1PR5 SCNN1D RAB40AL GLB1 DPM2
MOB3B TEX264 SLC26A1 NPM3 ZNF362 GZMM TBX1 RABAC1 TMEM208 DLX2 ARF5 CIDEA STK39 NTN3 RNASE1 INO80B COPS8 UNKL FZD9 CEP131 BBLN NCAPH2 ECHS1 COMMD9 BST2
ZNHIT1 SPAM1 RAMP3 SNTA1 TMEM121 CENPX LCMT1 GBX2 PRKCZ RGR MIA FN3K GDF11 ARHGDIG CRTAC1 GLT8D2 PNMA3 GSN SLC12A4 ZNF205-AS1 TRAF4 PIGT PARP12 CTSW TWF2
SLC2A11 ADRA2A MAPK4 LIPE R3HCC1 STARD3 NME3 MNMIP1 LAGE3 PPY2P PCDHGB4 WNT11 CLDN6 GNAI2 CCDC70 ADGRB1 IFI6 PPP4R4 SNX17 CES1P1 WDR25 TPH1 GCAT ATP5MC1 KCNK12
CPE CD7 HROB TM7SF2 ZNF385D PEX16 APOE UBTD1 C2CD2 MGP LHX5 MRPL41 MCMBP GFER BCL7A PRR34 LANCL2 ACOT8 RHBDD3 PLEKHA4 CIAO1 LAMA1 ZNF785 TMEM222 ANKLE2
PLA2G10 PRRG2 CLTB MUL1 IFT52 ANPEP FAM90A1 SDF2L1 MICALL2 MYCNOS FZD2 HRK TMEM115 PPP4R3B CGB3 GPC3 H1-1 CXCL14 CHRNA9 TMEM160 DEXI KCNH4 AP5Z1 MYH7 PRDM8
MAGEB2 ROM1 KCTD17 MSX1 SPINK4 PPY FOXC2 KCNQ2 SSTR5 COX5B ISOC2 SLC38A7 NMUR1 LIMK1 PHF7 CHRNA10 LBX1 PIERCE1 P2RX3 ALOX15B ZNF593 SIX1 PIGQ PSPN SPATA2L
NUBP2 RAG2 BAIAP3 CHUK BLVRA FNDC8 COL9A3 HEYL RPS6KA1 ETV2 ISG15 SEMA6C PXMP2 CUEDC2 PIN1 NTN1

Decreased expression (220):
RPS24, TCERG1, TNS3, AUTS2, SLC35E2B, MLLT3, RAF1, SERPINB10, HIPK1, ZZZ3, PLS1, OXSR1, MCFD2, CDYL, FBXO34, IRAK3, FBXW11, SENP6, SLCO1B3, CYP4B1, MAPK1IP1L, SMC4, PHKB, ARGLU1, RPL30,
UBE2J1, SATB1, CPSF7, EFCAB14, AFM, MBTPS1, BACE1, PLCB4, SLC15A2, MTREX, CDC42EP3, CALB1, LECT2, RTF1, PAWR, CFHR2, DBT, PODXL, CSDE1, FGL1, CFL1, C5, FAM20B, TRIM16, LTN1,
GGH, SERBP1, LRRC8D, FAIM, TUT4, RPAP2, CYP2C9, FNBP1, ARHGAP26, ZFR, DDX19A, KTN1, DICER1, BCHE, PKD1, AKR1C4, BID, SLC10A1, NRG1, PMAIP1, INTS8, VAV3, IBTK, SNX7, IL4R,
EIF4ENIF1, TPT1, HAO1, MAN1A2, SLC7A7, RAB6A, PRC1, ANKRD13C-DT, DDAH1, DYRK1A, ATXN10, HSPA13, ARCN1, STAP2, MAML1, PKP4, RPS7, RNF44, FTH1, OTUD4, LINC00574, CMAHP, STIMATE, CEACAM6, SYN3,
ANKS1A, RAD21, SLC22A3, IL15, PAFAH1B1, RGN, BCL2L14, EHD3, SF3A1, BUB1B, MEIS1, PRRC1, ANGPTL3, HK3, KRIT1, SUGP2, FERMT1, AK4, CFLAR, KCND3, ROR1, SOS2, TGOLN2, DRD1, CYP3A7,
USP32P2, GOLGA4, TTTY15, ATRN, KCNJ2, TNFRSF17, APCS, CMPK1, GADD45A, INTS3, RPS18, RPL9, NCF2, CYTIP, CCL15, SYNJ2, SRSF4, MORF4L1, EIF1AY, ERBB4, EDEM3, CHST4, DNAAF2, REEP5, RPL39,
SMAD3, PJA2, CYFIP1, SLCO1B1, CXCL9, CYP39A1, CEBPD, UBE2E1, S100PBP, SMAD4, RPL6, KDM3B, ITGA4, AAK1, CRHBP, CHRM3, DPYD, GLS2, PRAMEF10, REPIN1, PRR16, USP1, KIF2C, DDX46, ROCK1,
PILRB, AICDA, SMC3, SPG21, DOCK9, CCND1, ERO1A, ANKS1B, FOXE1, MBL2, GORASP1, RBM47, SPIN1, EFR3B, CYP2C19, CFHR4, DMXL2, ATP13A3, CYP4F3, MPL, MLH1, SIPA1L1, AP1M2, SRRM1, GPR183,
EI24, SLC36A1, F9, RPL41, C2, UPK3B, AGGF1, NCKAP1, CP, PTPN7, FAM193B, GSDME, NFASC, ATP10B, HMGXB4, SNTB1, USP7, HSD17B6, RASSF2, KCNA3
